Organism: Homo sapiens
Source: Harmonizome dataset LINCS L1000 CMAP Signatures of Differentially Expressed Genes for Small Molecules
Set type: small molecule perturbation
Association: gene-small molecule associations by differential expression of gene following small molecule perturbation
Measurement: gene expression by L1000 assay

Increased expression (58):
- 1060P11.3
- ABCC4 (ATP binding cassette subfamily C member 4 (PEL blood group))
- ABLIM1 (actin binding LIM protein 1)
- ACSL1 (acyl-CoA synthetase long chain family member 1)
- ADO (2-aminoethanethiol dioxygenase)
- ALDH1A3 (aldehyde dehydrogenase 1 family member A3)
- AREG (amphiregulin)
- AURKA (aurora kinase A)
- BASP1 (brain abundant membrane attached signal protein 1)
- CCND2 (cyclin D2)
- CD55 (CD55 molecule (Cromer blood group))
- CELF2 (CUGBP Elav-like family member 2)
- COL18A1 (collagen type XVIII alpha 1 chain)
- CST7 (cystatin F)
- CTSL (cathepsin L)
- DDX10 (DEAD-box helicase 10)
- FLRT2 (fibronectin leucine rich transmembrane protein 2)
- FN1 (fibronectin 1)
- FOS (Fos proto-oncogene, AP-1 transcription factor subunit)
- FOSL1 (FOS like 1, AP-1 transcription factor subunit)
- GJA1 (gap junction protein alpha 1)
- HNRNPH1 (heterogeneous nuclear ribonucleoprotein H1)
- HP (haptoglobin)
- HSPB8 (heat shock protein family B (small) member 8)
- IGFBP7 (insulin like growth factor binding protein 7)
- IRS2 (insulin receptor substrate 2)
- ITGB4 (integrin subunit beta 4)
- ITPR3 (inositol 1,4,5-trisphosphate receptor type 3)
- KIF14 (kinesin family member 14)
- KIF5B (kinesin family member 5B)
- KLK10 (kallikrein related peptidase 10)
- MAP4K4 (mitogen-activated protein kinase kinase kinase kinase 4)
- MAPKAPK3 (MAPK activated protein kinase 3)
- MICAL2 (microtubule associated monooxygenase, calponin and LIM domain containing 2)
- MT1E (metallothionein 1E)
- NACC2 (NACC family member 2)
- NNMT (nicotinamide N-methyltransferase)
- NPTX2 (neuronal pentraxin 2)
- PAWR (pro-apoptotic WT1 regulator)
- PDLIM3 (PDZ and LIM domain 3)
- PLK1 (polo like kinase 1)
- PLS3 (plastin 3)
- PRDX2 (peroxiredoxin 2)
- REEP5 (receptor accessory protein 5)
- SERINC5 (serine incorporator 5)
- SLC7A11 (solute carrier family 7 member 11)
- SORD (sorbitol dehydrogenase)
- SORL1 (sortilin related receptor 1)
- SPON1 (spondin 1)
- STAR (steroidogenic acute regulatory protein)
- SYBU (syntabulin)
- TERT (telomerase reverse transcriptase)
- THBS1 (thrombospondin 1)
- TIMM13 (translocase of inner mitochondrial membrane 13)
- TIMP1 (TIMP metallopeptidase inhibitor 1)
- VDAC1 (voltage dependent anion channel 1)
- WT1 (WT1 transcription factor)
- ZMYM2 (zinc finger MYM-type containing 2)

Decreased expression (91):
CPM, TOMM70, CD58, ADGRE5, EAF2, P2RY14, LAMP5, OLFML2A, UBE2A, CLMN, HLA-DQA1, SLAMF1, PENK, LPL, EMX2, KRT23, FRZB, NEDD9, SCGB1D2, TYMS, TOP2A, CTSK, NFKBIA, DUSP5, MTHFD2,
RGS2, TMED10, HACD2, APOBEC3B, HMGB2, NREP, TMEM45A, UGT2B28, PPP1R3C, SCGB2A2, HLA-DPA1, HLA-DQB1, UBE2C, MELK, MAGEA3, ZSCAN18, KRT19, HSPA6, CHEK2, DUSP6, CXCL5, GLS, BMP2, RND3, TAC1,
CA12, CXCL12, MMP7, SV2C, NET1, HILPDA, NCF2, ATP1B1, TXNIP, RCAN1, TNFSF10, MAGEA6, CDK1, CCNG2, WEE1, PAIP1, ANO3, HBB, FABP7, PLBD1, DNAJB1, CCL20, HMOX1, VCAM1, TCN1,
GATM, PEG10, ELF3, BBOX1, MEOX2, LTF, EFNB2, HSPA1A, PLIN2, ATF3, DDC, PLCB1, CX3CL1, PRKCD, RNMT, CHRDL1

Gene list: BRD-K76401790_JNK-IN-5A_HT29_24_h_0.12_um
